Organism: Homo sapiens
Source: Harmonizome dataset Tahoe Therapeutics Tahoe 100M Perturbation Atlas
Set type: drug perturbation
Association: gene-drug perturbation associations by differential expression of gene following drug perturbation
Measurement: gene expression by RNA-seq

Increased expression (100):
LMO7, TXNRD1, TNFRSF21, SLC12A2, KRT18, EXT1, CD2AP, HSP90AA1, EPS8, AHNAK, TJP1, NCEH1, KLF5, KRT8, SMAD3, KLF6, PDE4D, PDZD8, PELI1, LOC102724023, EXPH5, RND3, ABTB2, MYH14, RAD21,
KRT19, FAT1, S100A10, GAPDH, MYO5B, FOXO1, ABHD2, AKAP13, DST, IGF2BP2, B4GALT5, GCLC, FHL2, PLK2, HSPH1, MYO1E, TMEM123, PTPRK, YWHAZ, ETV6, SPTBN1, SGMS2, LDHA, MACC1, EREG,
PITPNC1, RNF213, KRT20, CLIC5, LCOR, MKI67, IQGAP1, AREG, ARHGAP42, AFF1, PGK1, PGCKA1, PLAUR, UGT1A6, ROCK2, NEDD4L, BCL2L1, HSP90B1, TM4SF4, NQO1, CENPF, ESYT2, P4HA1, EZR, ERN1,
HIVEP1, SPTLC2, ST14, DPP4, TBC1D8, NPEPPS, SHROOM3, ARHGEF12, LURAP1L, LOC112694756, NFKB1, FTH1, HSPA8, HSPD1, ADGRG6, CTNND1, LYZ, SPATS2L, ENO1, MBNL2, EHF, MYOF, ARHGAP29, CLMN, FZR1

Decreased expression (100):
INTS6 TPT1 NDRG1 CYP3A5 RPS3 RPL37A EGR1 FRY SLC45A4 SAMD12 MCL1 RPL13A RPS12 RPL31 RPLP2 ANXA2 RPS6 GCNT3 ACTN4 CCSER1 B2M S100P RPL11 CD55 RPS25
ASPH RPS8 ACTG1 NIBAN2 SLC38A2 RPS27A ANKRD11 GFPT1 EIF2S2 ID1 RPS16 RPL26 SBF2 RPL9 RPS29 RPL28 N4BP2L2 MKNK2 RPS13 TMEM45B RPS19 MYL12A RBCK1 RABGEF1 RPL36A
AKAP12 PSPC1 NT5C2 RPL37 ELF3 SQSTM1 HSPA9 GARS1 GMDS RBM47 KLF3 CAMK2D VEGFA HNRNPH1 TUFT1 PNISR WSB1 ELF2 LASP1 SLC2A1 DUSP5 PACS1 ATF4 JUP EIF1
RPL7A CREB3L1 SETX DDIT3 TIMP2 RPS11 GNGT1 RPL38 EPRS1 VOPP1 RPS10 RPS27 MUC5AC HSD17B2 TSC22D1 LRRC23 BAIAP2L1 RALY ZMIZ1 UBAP2 PRELID2 SEMA4A LAMB3 SPTAN1 FAF1

Gene set: APTO-253_HT-29
APTO-253 perturbation in HT-29 cell line (Tahoe Therapeutics)
